GNG13
Homo sapiens, CM4AI KOLF21J CRISPRi Gene Perturbation Atlas, Harmonizome

Up-regulated genes (216):
LY6G6C, SPOCK2, NOX1, TNFRSF19, BTNL9, CHIT1, LAMA4, SLC23A3, C1GALT1C1L, EPS15L1, DUSP29, IL19, SAMD7, FIBIN, RRAD, RHOJ, RGS21, BTK, AANAT, SLC1A2, OR52E5, ADGRA1, CA9, SFTPB, RORC,
SH2D7, OR6F1, SH3TC2, SCG2, SSX1, ALPK1, CIMAP1A, ANKRD30B, GJC2, PLD4, KLRK1, TMPRSS12, SLAMF1, PDE6D, HINT2, GNA15, CYSLTR1, BFSP2, NT5M, SUSD2, ORAI1, BSX, CFP, APOL6, GTF2E1,
COPZ2, FLG2, PAPOLB, CCR7, ATP6V0D2, RNF225, CRYBB3, IMPG2, ITGAL, OR2B6, ATG4B, EXTL1, ACKR5, GOLGA8R, CLDN14, CLEC14A, LTB4R2, NXF2B, NRSN1, GPR158, ASB9, RSPH4A, H2BW1, VSX1, C6orf58,
SNX31, NIM1K, TGM7, RIOK1, SMIM17, HAPLN2, SERPINB7, OR2T8, FCER1G, FRK, ARID3B, KRT10, CLRN1, AWAT1, ADAM20, ST6GALNAC2, FAM90A12, PTGES2, PAX6, MFSD2A, HNF1B, KHDC3L, SOWAHB, AKNAD1, KCNU1,
CD28, CD74, HPR, JMY, ITGA8, CHRNB3, LITAFD, LOC124903233, SPATA31F3, CERS3, YBX1, NEU4, SOSTDC1, LMX1B, MUCL3, SHISA7, TNNI1, PTGDR2, DDX47, ITIH6, ZSWIM2, BHLHA9, SNRNP25, PERP, ASCL1,
GPR75, IZUMO3, HSPE1, DES, MLN, FOXI2, GOLGA8T, HEPACAM, RPL35A, P2RY2, COX4I2, TMEM150B, CCDC70, POU1F1, MYOCOS, CD69, RAN, LOC124900192, UCP1, SIGLEC1, STEAP4, IL17RD, CISD1, ALG10B, MZB1,
CEL, PLG, RBFA, SPDEF, NPRL3, TLX3, COX8C, ARHGAP20, GMNC, CLDN2, HPGDS, LIPJ, RNASEH2B, TRPM8, MAPKBP1, USH1G, PLA2G12B, ANXA13, TMEM132D, TMEM217, PTPRC, PODN, TTLL12, RTL1, CHRFAM7A,
SIX6, EPHB3, C19orf67, TMPRSS6, HAMP, CCDC179, APOF, SLC22A25, ASB5, SYTL4, SLC7A4, CCDC71L, TBX6, SGSM2, ARHGAP15, EXT2, PGLYRP2, DHX34, RAB36, CCL19, HAO2, C19orf81, CD6, UBXN10, GBP3,
HCRTR2, OXER1, KRTAP5-2, BCL2L15, SLC22A11, NNMT, SSRP1, ARSF, TPTE, CPSF4L, ZNF138, CHRNA4, TNFSF15, BEND4, ATP6V1C1, ARPP19
